Organism: Homo sapiens
Source: Enrichr library LINCS L1000 Chem Pert
Set type: genes differentially expressed after treatment with a drug or compound
Resource: https://clue.io/

Up-regulated or higher (52):
- ABCA5 (ATP binding cassette subfamily A member 5)
- AGL (amylo-alpha-1,6-glucosidase and 4-alpha-glucanotransferase)
- ANKRD12 (ankyrin repeat domain 12)
- APEH (acylaminoacyl-peptide hydrolase)
- ARPP19 (cAMP regulated phosphoprotein 19)
- ASB4 (ankyrin repeat and SOCS box containing 4)
- ATP6V0E1 (ATPase H+ transporting V0 subunit e1)
- BNC2 (basonuclin zinc finger protein 2)
- C2 (complement C2)
- CACNB1 (calcium voltage-gated channel auxiliary subunit beta 1)
- CD7 (CD7 molecule)
- CD81 (CD81 molecule)
- CDC14B (cell division cycle 14B)
- CDH2 (cadherin 2)
- CEP135 (centrosomal protein 135)
- CGGBP1 (CGG triplet repeat binding protein 1)
- CPNE6 (copine 6)
- CRB1 (crumbs cell polarity complex component 1)
- DDX60 (DExD/H-box helicase 60)
- DENR (density regulated re-initiation and release factor)
- DEPDC1 (DEP domain containing 1)
- ENPP1 (ectonucleotide pyrophosphatase/phosphodiesterase 1)
- EP300 (EP300 lysine acetyltransferase)
- ERAP1 (endoplasmic reticulum aminopeptidase 1)
- GNA15 (G protein subunit alpha 15)
- GUCY1B1 (guanylate cyclase 1 soluble subunit beta 1)
- HIP1R (huntingtin interacting protein 1 related)
- HLA-DRA (major histocompatibility complex, class II, DR alpha)
- HNRNPH2 (heterogeneous nuclear ribonucleoprotein H2)
- LHCGR (luteinizing hormone/choriogonadotropin receptor)
- LPCAT4 (lysophosphatidylcholine acyltransferase 4)
- MAP3K12 (mitogen-activated protein kinase kinase kinase 12)
- NPRL2 (NPR2 like, GATOR1 complex subunit)
- OPLAH (5-oxoprolinase, ATP-hydrolysing)
- PLXND1 (plexin D1)
- POLR1HASP (POLR1H antisense, pseudogene)
- RNPS1 (RNA binding protein with serine rich domain 1)
- SOX11 (SRY-box transcription factor 11)
- STK10 (serine/threonine kinase 10)
- TMEM230 (transmembrane protein 230)
- ZNF839 (zinc finger protein 839)
- ZNF84 (zinc finger protein 84)
- ZNF93 (zinc finger protein 93)
- ZNHIT1 (zinc finger HIT-type containing 1)
- ZNRF4 (zinc and ring finger 4)
- ZP2 (zona pellucida glycoprotein 2)
- ZPBP (zona pellucida binding protein)
- ZRSR2 (zinc finger CCCH-type, RNA binding motif and serine/arginine rich 2)
- ZSCAN12 (zinc finger and SCAN domain containing 12)
- ZSCAN16 (zinc finger and SCAN domain containing 16)
- ZYX (zyxin)
- ZZEF1 (zinc finger ZZ-type and EF-hand domain containing 1)

Down-regulated or lower (40):
- APOOL (apolipoprotein O like)
- CDK7 (cyclin dependent kinase 7)
- KCNQ2 (potassium voltage-gated channel subfamily Q member 2)
- IREB2 (iron responsive element binding protein 2)
- BRD3OS (BRD3 opposite strand)
- ITPR1 (inositol 1,4,5-trisphosphate receptor type 1)
- MOCS2 (molybdenum cofactor synthesis 2)
- NR4A3 (nuclear receptor subfamily 4 group A member 3)
- TG (thyroglobulin)
- IGHM (immunoglobulin heavy constant mu)
- PLPP3 (phospholipid phosphatase 3)
- ZNF10 (zinc finger protein 10)
- TAFAZZIN (tafazzin, phospholipid-lysophospholipid transacylase)
- LSM14A (LSM14A mRNA processing body assembly factor)
- PDE4DIP (phosphodiesterase 4D interacting protein)
- FLNA (filamin A)
- PRDM16 (PR/SET domain 16)
- KDM3A (lysine demethylase 3A)
- PRKAR1A (protein kinase cAMP-dependent type I regulatory subunit alpha)
- PPIA (peptidylprolyl isomerase A)
- ALOX5 (arachidonate 5-lipoxygenase)
- MARS1 (methionyl-tRNA synthetase 1)
- BCLAF1 (BCL2 associated transcription factor 1)
- ITFG2 (integrin alpha FG-GAP repeat containing 2)
- TIMM9 (translocase of inner mitochondrial membrane 9)
- COMMD8 (COMM domain containing 8)
- ZXDC (ZXD family zinc finger C)
- NCAPD2 (non-SMC condensin I complex subunit D2)
- HTR3A (5-hydroxytryptamine receptor 3A)
- PPFIBP2 (PPFIB scaffold protein 2)
- DECR2 (2,4-dienoyl-CoA reductase 2)
- APOE (apolipoprotein E)
- ITGB1BP1 (integrin subunit beta 1 binding protein 1)
- KTN1 (kinectin 1)
- ZXDB (zinc finger X-linked duplicated B)
- FLT1 (fms related receptor tyrosine kinase 1)
- ACOX1 (acyl-CoA oxidase 1)
- FZR1 (fizzy and cell division cycle 20 related 1)
- KIF18B (kinesin family member 18B)
- CXCR4 (C-X-C motif chemokine receptor 4)

Gene set: CPC002 VCAP 24H-lfm-a13-10.0
